Gene set: BRD-K64215435
Species: Homo sapiens
Database: Harmonizome dataset LINCS L1000 CMAP Chemical Perturbation Consensus Signatures
Set type: small molecule perturbation
Association: gene-small molecule associations by differential expression of gene following small molecule perturbation
Measurement: gene expression by L1000 assay

Increased expression (229):
ATF5, CD320, TNN, PABPC3, EGOT, PRKX, TYRP1, GRIA4, PNPLA4, ZBTB24, CHD7, RACK1, RPL37, KCNMB3, HNRNPU, CIT, BIN3, RPL23AP32, EXOC3, GPR143, VAMP2, DROSHA, SLC22A6, DALRD3, ATP9B,
UPK3A, COX15, GM2A, TTC28, USP19, MCF2, CNDP2, CHML, MGST2, SLC68A1, PHLPP1, AFP, RNF4, SLCO4C1, SPOCK2, FAM193A, ELAPOR1, SHLD2, LETM1, PIGG, FRAT1, BMP2, FTO, CLDN6, POLA1,
RBM19, TUBB4B, NMRK2, MAEA, NOP14, NPHS1, GPM6B, TSPYL4, ZNF142, SLC75A1, KL, ASAH1, PAPOLG, TXLNA, TGFBRAP1, SCAF4, SETD4, TGFBR3, C5orf22, DIO2, SNCA, SH3GL2, PMEL, KCNK12, PHTF1,
LITAF, KARS1, ZEB2, ABCF3, DNMT3B, GAREM1, ITSN1, PEBP1, MTCH1, NSD2, PPP3CC, LRRC8E, IMPDH2, AKR7A2, AKR1B1, SYNJ1, KYNU, PPM1H, CX3CR1, AKAP3, EPB41L3, MSRA, TMEM115, SLC47A1, LRIG1,
SIM1, LTA4H, PARN, HMCES, SLC45A2, NCDN, ECM1, RGS12, BST2, PARP8, MAPK7, TRIO, RPL31, SLITRK5, VAMP8, PF4, SLC38A7, TPK1, ALOX15B, PDGFD, PIP4K2A, ICE1, HNRNPD, SLC30A9, BTBD18,
SPAM1, ADGRA3, INTS9, ALOX12, PSME3IP1, USP2, VPS9D1, EFNB2, TRIM8, CDH6, BCAP31, TACR1, WDTC1, TOX, ADRA2A, MT1F, AASS, TNFRSF10B, POP5, VCL, HSPA1A, GNG11, REEP4, SLC22A2, ZIC4,
PIK3CD, CTNND2, PPIA, ECHS1, ALPL, PTP4A2, HEY2, DDX27, SLC13A1, ZNF208, BMP2K, ACOX3, SLC16A6, NR4A1, THSD4, FRAT2, LIFR, AGRN, GALNT10, CARD9, TAC1, TOMM34, FBXW10B, KLRB1, KCTD14,
RUNX1T1, TMEM243, LAS1L, C6orf47, SALL2, CCN3, EPHX1, RETREG2, SUOX, EDNRB, EBF2, MICB, JADE1, NR5A1, BARD1, MX2, ATP5MC2, RHOF, TEX41, PEX10, SH3BGRL3, CABYR, GNRH1, PI3, AVPI1,
FBXW4, BCAT2, ANOS1, MSANTD2, CAPRIN2, VSIG10, CHKA, PTBP1, B3GNT4, MLANA, TBC1D5, SATB2, CHFR, GIGYF2, ZDHHC7, MDN1, EZR, ITIH5, BRPF1, FSTL1, ACSL3, ABCB1, QRICH1, C2CD5, RHOD,
OCA2, ALDH3B1, MC1R, CUZD1

Decreased expression (218):
RPS3A, RPS15A, GLRX, COL1A2, ATP1B1, IGFBP3, SIRT4, H2BC5, UNC5C, MYCN, NTSR1, HAND1, NDUFA6, KCNJ8, CYP2D7, KCTD20, EMILIN1, SLC27A5, CIAO2B, SPEG, COL3A1, SULF1, ADA, RNF7, PRKAG2,
ZIM2, TMED10, COMMD3, SDHB, GATA4, CYP1A2, MTMR6, NR0B1, HOXD10, RHBG, NCOA3, KRT24, SEC23A, F12, PPP1CB, GADD45A, TM2D1, ADH1C, HDHD5, PSMB6, MARCO, HOXB9, BOLA1, FGB, TIPRL,
CNIH4, RBFOX2, POLR1F, FKBP14, SLC10A1, C6, RBX1, YJU2B, UBXN7, FILIP1L, MAN1A1, PRRX1, TACR2, PHOX2B, MRPL58, PON1, CALU, CRB1, CPN2, MRPL12, NAT2, ACYP2, PLCL1, VPS72, BAALC,
CR1, LRRC37A3, SERTAD2, C8A, ITGA5, AQP9, BEND5, MAT1A, TSN, UCK2, MRPL9, PTPRF, TRIM25, PCDHGA10, POSTN, RFNG, F11, SPATA6L, ADH1A, AKR1C4, COLEC11, COPS4, PCYT1A, LOX, GSTA1,
VAMP4, TMOD3, SRPK3, HPS5, DCAF6, GCGR, CYP4F2, KRT9, GTF2A2, HOXD11, IL23A, RPS15, DDX1, AOPEP, APCS, FABP6, CIAO3, MASP2, RAMP1, ZFP37, LAIR1, SCD5, MRPL35, PRSS12, HTR1E,
PTPRJ, NOTCH4, AEBP1, LRPAP1, ABT1, H1-2, RORC, PON3, EDEM3, GRK2, FMO3, PDCD5, ZNF286A, STEAP1B, DAPK2, LTBP1, RAB23, PSMB3, RNH1, CCL16, MAGOH, VSNL1, RAB33A, ACTR10, PTPN7,
PREB, ILK, CFHR2, C8B, PYCR1, HIPK2, PSMC6, ATRN, CAV2, DUSP26, TM4SF4, RUVBL1, RBPJL, STEAP3, RPS21, DES, CTDSP2, NR1I3, CFHR5, ZNF576, CYP3A4, PLS3, DOP1B, C1orf105, KRT20,
SPP2, FRMD8, RASL12, NIT1, PIK3R5, SERPING1, PAGE4, PAK6, AGL, INSL5, LINC01260, BET1L, LLGL2, ZNF395, SINHCAF, TLX2, PTBP3, LAMTOR5, CNTRL, GSTO1, CDH17, PGGT1B, CLPX, COX7A1, LAMA4,
WNT5A, PDCD10, TMCO1, EOLA2-DT, BSPRY, DLK2, ACYP1, PSG2, GNG4, ERN1, CCL7, ELK4, MPC2, PROX1, ADH1B, GFI1, MAP3K2, DPF3
